# LJP005 HS578T 3H-BYL719-3.33

Organism: Homo sapiens
Source: Enrichr library LINCS L1000 Chem Pert
Set type: genes differentially expressed after treatment with a drug or compound
Resource: https://clue.io/

Up-regulated or higher (28):
ADAM28, APLP2, ARPP19, ASS1, BIRC3, CREB1, DCPH1, ETS2, FGFR2, GPER1, HLA-DRA, ITPR1, LDOC1, NRGN, NTRK2, OLFM4, PCK1, PDZK1, PFDN5, PLAGL1, PLCB1, PLCB4, RNASE1, RSL24D1, SOX4,
TMEM230, TNS3, TSC22D1

Down-regulated or lower (30):
CXCL13 IGKC TUSC3 PGGHG SRPX QPRT CHI3L2 SCRG1 KRT14 PCOLCE CCND1 RPL37A HMGCS1 NIBAN1 NFKBIA S100P RGS1 CX3CR1 IFRD2 ADRB2 BGN MFAP2 PLTP SPP1 PDLIM1
AGT IGL AQP3 G0S2 CCDC86
